Gene list: CRCGN010_HEPG2_24H:C13
Species: Homo sapiens
Database: Harmonizome dataset Carcinogenome Chemical Perturbation Carcinogenicity Signatures
Description: methylethylketoxime 39.6 um perturbation at 24 h in HEPG2 (Carcinogenome)
Set type: small molecule perturbation
Association: gene-small molecule perturbation associations by differential expression of gene following small molecule perturbation
Measurement: gene expression by L1000 assay

Increased expression (31):
- MAP7 (microtubule associated protein 7)
- E2F2 (E2F transcription factor 2)
- CXCL2 (C-X-C motif chemokine ligand 2)
- CIAO3 (cytosolic iron-sulfur assembly component 3)
- EVL (Enah/Vasp-like)
- LCN2 (lipocalin 2)
- TIAM1 (TIAM Rac1 associated GEF 1)
- BZW2 (basic leucine zipper and W2 domains 2)
- NUDT9 (nudix hydrolase 9)
- NR1H2 (nuclear receptor subfamily 1 group H member 2)
- HERC6 (HECT and RLD domain containing E3 ubiquitin protein ligase family member 6)
- CHMP6 (charged multivesicular body protein 6)
- INPP4B (inositol polyphosphate-4-phosphatase type II B)
- RPP38 (ribonuclease P/MRP subunit p38)
- RAB21 (RAB21, member RAS oncogene family)
- AMDHD2 (amidohydrolase domain containing 2)
- CASP10 (caspase 10)
- STIMATE (STIM activating enhancer)
- PTPN1 (protein tyrosine phosphatase non-receptor type 1)
- FZD7 (frizzled class receptor 7)
- BIRC2 (baculoviral IAP repeat containing 2)
- LPAR2 (lysophosphatidic acid receptor 2)
- VGLL4 (vestigial like family member 4)
- CHEK2 (checkpoint kinase 2)
- GATA2 (GATA binding protein 2)
- AP1B1 (adaptor related protein complex 1 subunit beta 1)
- APOA4 (apolipoprotein A4)
- ADGRB1 (adhesion G protein-coupled receptor B1)
- XAB2 (XPA binding protein 2)
- WDR18 (WD repeat domain 18)
- CXCL3 (C-X-C motif chemokine ligand 3)

Decreased expression (38):
- PPP2R3C (protein phosphatase 2 regulatory subunit B''gamma)
- CHMP4B (charged multivesicular body protein 4B)
- TLR4 (toll like receptor 4)
- DERA (deoxyribose-phosphate aldolase)
- OXA1L (OXA1L mitochondrial inner membrane insertase)
- LAP3 (leucine aminopeptidase 3)
- ST6GALNAC2 (ST6 N-acetylgalactosaminide alpha-2,6-sialyltransferase 2)
- MRPS2 (mitochondrial ribosomal protein S2)
- ERBB2 (erb-b2 receptor tyrosine kinase 2)
- PCNA (proliferating cell nuclear antigen)
- FIS1 (fission, mitochondrial 1)
- THAP11 (THAP domain containing 11)
- IARS2 (isoleucyl-tRNA synthetase 2, mitochondrial)
- TRIB3 (tribbles pseudokinase 3)
- NT5DC2 (5'-nucleotidase domain containing 2)
- EIF5 (eukaryotic translation initiation factor 5)
- HSD17B11 (hydroxysteroid 17-beta dehydrogenase 11)
- KDM3A (lysine demethylase 3A)
- DPH2 (diphthamide biosynthesis 2)
- LDHD (lactate dehydrogenase D)
- HERPUD1 (homocysteine inducible ER protein with ubiquitin like domain 1)
- VAT1 (vesicle amine transport 1)
- TARBP1 (tRNA guanosine 2 -O-methyltransferase TARBP1)
- RAI14 (retinoic acid induced 14)
- FABP5 (fatty acid binding protein 5)
- SLC7A5 (solute carrier family 7 member 5)
- LOC124907782 (dual specificity protein phosphatase 22)
- IDH1 (isocitrate dehydrogenase (NADP(+)) 1)
- WASHC4 (WASH complex subunit 4)
- FDFT1 (farnesyl-diphosphate farnesyltransferase 1)
- CDC20 (cell division cycle 20)
- ARL4A (ARF like GTPase 4A)
- UGDH (UDP-glucose 6-dehydrogenase)
- TOR1A (torsin family 1 member A)
- GPR183 (G protein-coupled receptor 183)
- NVL (nuclear VCP like)
- RARRES2 (retinoic acid receptor responder 2)
- TBPL1 (TATA-box binding protein like 1)
